Organism: Homo sapiens
Source: CM4AI KOLF21J CRISPRi Gene Perturbation Atlas, Harmonizome

Up-regulated genes (245):
ABCA4, ACER1, ACOX2, ACTL6A, ACTR3C, ADRB1, ADTRP, AIPL1, ALG10B, AMH, ANKK1, AP2S1, APOA2, APP, ARG1, ARHGAP40, ARL5A, ART1, ATP1A3, ATP6V1H, AWAT1, AZGP1, AZIN2, B3GALT4, BCO1,
BLOC1S2, BSND, BTBD19, C1orf105, C1orf146, C1orf162, C1orf87, C2CD4D, C7, CACNA1S, CAPN9, CARD6, CAVIN2, CBLN3, CCDC102A, CCDC71L, CCN3, CD27, CD274, CDC14B, CDKN1A, CDKN2B, CELA3B, CHAD, CHRNA7,
CKMT1B, CLCN1, CLDN5, CNTN3, COPS4, COPS7B, CRTC3, CTXND2, CXCL2, CXorf49C, DGCR6, DNASE1L2, DPH1, DSG3, ELAVL4, ELL, ERICH6B, ERVV-2, ERVW-1, ETV3L, EZHIP, F5, FAM167A, FANK1, FGF10,
FGF18, FGG, FNDC1, FOXR1, FPR1, FRMD1, FXYD2, GAD1, GATA4, GCM1, GGTA1, GLIPR1, GOLGA5, GOLGA6A, GPR78, GSTT2B, GUCA1B, H3C14, HAO2, HAS1, HCLS1, HFE, HGD, HMX3, HPCAL4,
HTR4, IER5L, IGFL3, INPP5F, IQCF1, IRAG2, IRF5, ITGAL, ITIH6, KCNC2, KCNE4, KCNJ2, KCNK2, KLLN, KRT86, LHX8, LRRC43, LTB, LY6G6D, LY96, LYVE1, LYZL4, MACROH2A2, MAGED4, MAMDC2,
MAN2B1, MAOB, MARVELD1, MCTP1, MEIKIN, MFAP5, MROH5, MRPL18, MS4A15, MT1A, MT4, MUC20, MYF6, MYL4, MYL7, MYLK2, NAT16, NFE2L1, NICN1, NLRP14, NME8, NOTCH2NLR, NPIPA9, NPPC, NUTM2A,
OR10A5, OR13A1, OR2T8, OR52N2, OR52N5, OR5V1, OSGIN1, OSTN, OTOA, P2RX3, PANX1, PAX7, PCDHB11, PCDHGA12, PCNX2, PCSK1, PLCZ1, PNMA8C, POLD4, POLR1F, POTEI, PPP1R14D, PRDM13, PRG2, PRH2,
PRR23A, PRSS27, PRSS38, PRSS54, PRSS56, QTRT1, R3HDML, RASGRF2, RAX, RHAG, RHCG, RND3, RNF122, RNF187, RNF34, RNF7, RP1L1, RSAD2, RTKN2, S100P, SEPTIN12, SERINC4, SIDT2, SLC17A8, SLC23A3,
SLC38A11, SLC51B, SLC5A9, SLC6A13, SLC6A3, SLC6A7, SMIM32, SOCS6, SOX30, SPATA16, SPATA22, SPATA3, SPEF2, SPON2, SST, ST6GALNAC1, STEAP4, STKLD1, TBX20, TCAP, TGM6, TLR6, TMEM50A, TMEM72, TNFRSF19,
TRIM45, TRMT2B, TRPM5, TUT1, UBTD1, UNC93A, UPK3A, VAX2, VMA22, WDFY4, WFDC10A, WFDC9, WSB2, ZAN, ZBTB42, ZNF276, ZNF333, ZNF438, ZNF514, ZNF541

Silenced gene: TRAPPC8
